Set: GSE220520_3_v_2_ethanol_mouse
Species: Mus musculus (genes given as human orthologs)
Database: Harmonizome dataset RummaGEO Drug Perturbation Signatures
Description: wild type pair fed replicate liver strain c57bl/6 sex male vs fat1+/ pair fed replicate liver strain c57bl/6 sex male (RummaGEO, )
Study: GSE220520
Link: https://rummageo.com/term-search?q=GSE220520
Set type: drug perturbation
Association: gene-drug perturbation associations by differential expression of gene following drug perturbation
Measurement: gene expression by RNA-seq

Increased expression (1):
MAPKAPK3
